Set: CPC006 U937 6H-pi 103 hydrochloride-11.1
Species: Homo sapiens
Database: Enrichr library LINCS L1000 Chem Pert
Set type: genes differentially expressed after treatment with a drug or compound
Resource: https://clue.io/

Up-regulated or higher (54):
ABCC5, ACTL7A, ANGEL2, ARFGAP1, ATG4A, CAPN1, CAPN9, CCKBR, CCND2, CDX1, CEBPD, CHP2, CLPP, COL4A3, CYP2E1, DECR2, EBNA1BP2, ELAVL1, EPS8, ERG28, GCLC, HDGFL3, HIP1R, HK1, IFNA21,
IFT122, IL6ST, IMPG1, ITGB3, ITIH4, JAG2, KAT7, KAZN, LAMP2, LINC00472, NPAS2, NR1H2, NR2F6, PAGR1, PMPCA, PNLIPRP2, PSORS1C2, PVR, PYCR3, RAB11FIP2, RAD50, RARB, RASA1, RBM6, RELB,
ST3GAL6, TAF1A, WASHC3, ZNF407

Down-regulated or lower (71):
NR3C1, DPP6, HLA-B, LARP1, DLEC1, GYS1, HEMK1, EFCAB11, CAP2, CTAGE1, IGHM, ITGA2, CDKN2A, HUS1, CREBBP, CCND3, NAXD, COG7, EHD1, BCAN, GJB3, GRM2, AGFG2, CLDN7, ANKRD36BP2,
RAI14, ARRB2, BCLAF1, FOXO1, EIF2B2, LPGAT1, HCG4, NOTCH1, ATG4B, FNBP1, POLE2, TSEN2, CASKIN2, DEXI, A4GALT, EPAS1, HAVCR1, SPDL1, NREP, NIPSNAP2, CDK6, DOCK6, COPS7B, CSRP2, CFLAR,
GUCY1B2, CEP97, ZNF586, COL1A1, BNIP3L, FXYD5, XBP1, LRRC15, MELK, HSPH1, CASP2, CAMK2A, TICAM1, DTNA, COCH, DUSP3, LDLRAD4, BSPRY, MICALL1, CA5BP1, GART
